Organism: Homo sapiens
Source: Harmonizome dataset CMAP Signatures of Differentially Expressed Genes for Small Molecules
Set type: small molecule perturbation
Association: gene-small molecule associations by differential expression of gene following small molecule perturbation
Measurement: gene expression by microarray

Increased expression (100):
- IFIH1 (interferon induced with helicase C domain 1)
- TRABD (TraB domain containing)
- BCL7A (BAF chromatin remodeling complex subunit BCL7A)
- TSC22D3 (TSC22 domain family member 3)
- PDPK1 (3-phosphoinositide dependent protein kinase 1)
- F11R (F11 receptor)
- GPR137 (G protein-coupled receptor 137)
- OCRL (OCRL inositol polyphosphate-5-phosphatase)
- NRSN2 (neurensin 2)
- PILRB (paired immunoglobin like type 2 receptor beta)
- ABHD3 (abhydrolase domain containing 3, phospholipase)
- DDX3X (DEAD-box helicase 3 X-linked)
- CCDC15 (coiled-coil domain containing 15)
- CCNG2 (cyclin G2)
- NDRG2 (NDRG family member 2)
- CLTCL1 (clathrin heavy chain like 1)
- FOS (Fos proto-oncogene, AP-1 transcription factor subunit)
- TAF1 (TATA-box binding protein associated factor 1)
- SLC33A1 (solute carrier family 33 member 1)
- N4BP2L2 (NEDD4 binding protein 2 like 2)
- COG5 (component of oligomeric golgi complex 5)
- LILRB2 (leukocyte immunoglobulin like receptor B2)
- TINF2 (TERF1 interacting nuclear factor 2)
- BLZF1 (basic leucine zipper nuclear factor 1)
- ANKRD12 (ankyrin repeat domain 12)
- KYNU (kynureninase)
- PRKCE (protein kinase C epsilon)
- PCNX4 (pecanex 4)
- CLDN15 (claudin 15)
- CTSS (cathepsin S)
- MCL1 (MCL1 apoptosis regulator, BCL2 family member)
- UCN (urocortin)
- GPRC5D (G protein-coupled receptor class C group 5 member D)
- PGM3 (phosphoglucomutase 3)
- NRIP1 (nuclear receptor interacting protein 1)
- RAD23B (RAD23 nucleotide excision repair protein B)
- PIDD1 (p53-induced death domain protein 1)
- TRIM5 (tripartite motif containing 5)
- CEP70 (centrosomal protein 70)
- GCAT (glycine C-acetyltransferase)
- PRELID3B (PRELI domain containing 3B)
- ACSL6 (acyl-CoA synthetase long chain family member 6)
- FGFBP1 (fibroblast growth factor binding protein 1)
- SSBP2 (single stranded DNA binding protein 2)
- ELMO2 (engulfment and cell motility 2)
- TMEM135 (transmembrane protein 135)
- HMGCR (3-hydroxy-3-methylglutaryl-CoA reductase)
- HK2 (hexokinase 2)
- MOB3B (MOB kinase activator 3B)
- PFDN4 (prefoldin subunit 4)
- STK16 (serine/threonine kinase 16)
- BAX (BCL2 associated X, apoptosis regulator)
- UBE4B (ubiquitination factor E4B)
- SPDEF (SAM pointed domain containing ETS transcription factor)
- CTH (cystathionine gamma-lyase)
- PATZ1 (POZ/BTB and AT hook containing zinc finger 1)
- WIPI1 (WD repeat domain, phosphoinositide interacting 1)
- AP1S1 (adaptor related protein complex 1 subunit sigma 1)
- KLF6 (KLF transcription factor 6)
- NPM3 (nucleophosmin/nucleoplasmin 3)
- BMAL1 (basic helix-loop-helix ARNT like 1)
- RNF146 (ring finger protein 146)
- GRK5 (G protein-coupled receptor kinase 5)
- RNF19B (ring finger protein 19B)
- ALDH6A1 (aldehyde dehydrogenase 6 family member A1)
- HIRA (histone cell cycle regulator)
- ASMTL (acetylserotonin O-methyltransferase like)
- CCPG1 (cell cycle progression 1)
- ZC2HC1A (zinc finger C2HC-type containing 1A)
- HLA-DOA (major histocompatibility complex, class II, DO alpha)
- LGR4 (leucine rich repeat containing G protein-coupled receptor 4)
- SNTB1 (syntrophin beta 1)
- KIFC1 (kinesin family member C1)
- ZNF227 (zinc finger protein 227)
- GNA13 (G protein subunit alpha 13)
- TRAPPC11 (trafficking protein particle complex subunit 11)
- SPTSSA (serine palmitoyltransferase small subunit A)
- TPST1 (tyrosylprotein sulfotransferase 1)
- PICALM (phosphatidylinositol binding clathrin assembly protein)
- SPTLC1 (serine palmitoyltransferase long chain base subunit 1)
- CRY1 (cryptochrome circadian regulator 1)
- KLHL7 (kelch like family member 7)
- HMGCS1 (3-hydroxy-3-methylglutaryl-CoA synthase 1)
- SWAP70 (switching B cell complex subunit SWAP70)
- ZNF426 (zinc finger protein 426)
- UTRN (utrophin)
- RUNDC3A (RUN domain containing 3A)
- ITSN1 (intersectin 1)
- SPN (sialophorin)
- TES (testin LIM domain protein)
- RBMS1 (RNA binding motif single stranded interacting protein 1)
- ATM (ATM serine/threonine kinase)
- SCD (stearoyl-CoA desaturase)
- MAGOH2P (mago homolog 2, pseudogene)
- ZNF443 (zinc finger protein 443)
- RDH11 (retinol dehydrogenase 11)
- UBQLN4 (ubiquilin 4)
- CYLD (CYLD lysine 63 deubiquitinase)
- ZNF518A (zinc finger protein 518A)
- DERL1 (derlin 1)

Decreased expression (100):
ALPK1, APEX2, APOO, ASAP1-IT1, ATP6V0E2, AURKAIP1, AXIN1, BCORL1, C6orf47, CCDC86, CD151, CD248, CD320, CDKN1A, CDT1, CES1, CNR2, CRYBB2P1, DDX31, DEAF1, DPF2, DUSP5, DYM, DYSF, EEF1AKMT3,
EHD4, ELP3, FBXL6, FBXO46, FBXW4, FIG4, FNBP4, FOXM1, GNB3, GPD1L, GTPBP6, HELLS, HRAS, IGFLR1, LUC7L, MAGEF1, MAP1S, MAPK12, MCM10, MECR, MLC1, MT1HL1, MTERF4, NCAPH, NCF1C,
NECTIN2, NISCH, NME6, NPPA, NR1H2, NUBP2, OVGP1, PALS2, PANK4, PCSK7, PHLDA2, PIK3C2B, PLXNA1, PMEL, PPP1R14D, PPRC1, PRRC1, PSKH1, PSME3IP1, RAD54L, RHOH, RNASE6, RRP9, S1PR4, SFXN1,
SLC29A3, SLC8B1, SLC9A1, SNF8, SPR, SRRD, STRA13, TACC3, TENT5A, TERT, THAP4, TIPIN, TMEM127, TMEM158, TNFRSF12A, TRMT2A, TRPM2, WDCP, YJU2B, ZC3H12A, ZC3H3, ZCCHC8, ZNF217, ZNF35, ZNF408

Gene set: perphenazine-2040
